Perturbed factor: SUMO1 (DataSet_03_401)
Species: Homo sapiens
Database: KnockTF
Method: differential expression after knockdown or knockout of a transcription factor or cofactor; direction is not given

Most changed genes, in the source's order (500):
SUMO1, NLRP2, MLPH, SRGN, TMEM108, ANXA10, GPAT2, WNT6, KRT6B, GRPR, IGFBP4, TSKS, KRT75, HES6, KRT6A, ALB, MC5R, EPYC, ZNF597, CSF2, XKR6, PPP1R1C, CNTN1, PTH2, MAGEB1,
ZBED2, MAGEA10, PNMA5, TNIP3, BEND4, APOBEC3G, LCK, SALL3, HSD17B3, AURKC, PRSS33, TCEAL7, EMILIN1, SAA2, SULT2B1, HSPB7, SOD3, HAS2, RTP3, MAGEA3, HSPB3, GGTLC2, TNFAIP6, CTAG2, STYXL2,
KCNH4, OAS1, MMP7, ATG9B, LAMC2, PCDHB10, SYCP2L, PDE4C, CHI3L1, BGN, PCDHB8, GPR68, KRT14, SEMA3A, HFE, KLB, DNAH11, CYP51A1, RAET1E, ZDHHC22, KIAA1210, LCP1, TXNDC5, NALF2, SERPINF1,
COL6A1, GPR85, ANKRD30B, DNAJC18, LAMA3, SLC39A4, C2orf66, SYT5, ENOSF1, HOXD10, GATA5, N4BP2L1, ARHGEF35, GPR45, LORICRIN, POTEF, SP140L, SAA1, HPD, PCDHGC3, FHOD3, KRT16, S1PR2, DRD1, IRS1,
ZNF560, PROZ, DNAJC12, RDH16, TRIM29, OPN3, SH2D3C, NOS3, MYOZ2, LRRTM4, PDXP, HAPLN1, PDE6C, PALM3, BCR, COLEC12, MIR155HG, GALM, SLC1A7, CEACAM22P, SCN3B, CFAP144, IFI27, TTBK1, VAMP8,
TRIM56, MMP9, SLC47A1, TMEM179, SULT4A1, MTPN, HOXD11, SPINK5, LLGL2, SLC1A1, PDGFC, RASGEF1B, HBE1, RASGRP4, UNC5CL, PPP1R1A, ATP8B1, OLR1, TUBA3E, PCOLCE, TWIST2, TLL1, PHYHD1, PLCXD2, RAB40A,
MAL2, ZFP30, ANKRD33B, SERPINA1, CRYBB1, GSG1, GFRA1, TCN1, CD6, ANK3, DOCK10, SLAMF9, GALNT9, SLC14A1, CD36, ABCD2, SFTA1P, ESPNL, PSAPL1, NKAIN4, RNF43, HHIP, LOC643201, AADAC, CD96,
F13A1, MYL1, CFI, AGT, CRYBB3, LRRN4, ARL4C, ODAD1, CSTA, NOMO3, MMP13, GPR39, SULT1A2, CRYAB, CKMT1A, PCDHB7, PCDHA1, SLC7A10, C1orf116, ALPK3, SERHL, GAD2, EPHB1, TNNT2, FBXL13,
LTF, PCDHGB1, CTAGE1, TBC1D10C, GARIN1A, GPR4, AP3B2, UCA1, SIK1, WNT11, SLC6A13, HSPA8, HSD17B13, PRMT5, ZNF536, LOC100268168, ARHGEF4, SYT12, S1PR1, SNCG, BMP4, C7, PVALB, IL1RAPL1, LDHD,
VSTM2L, ZNF497, COL24A1, LONRF3, GGT5, GIMAP2, SIGIRR, FKBP1B, SEMA5A, CDK15, ITGB2, SMCR8, ADCY10, DES, CHGA, CDK6, TMEFF1, FBXL14, RIC3, LRGUK, CSNK1A1, SLC16A2, OPCML, FN1, RNF150,
NPAS4, P2RY1, LMO1, CCDC63, GAD1, ESRRB, RPL13P5, SPANXC, ACTC1, ACSM4, TNNC1, SH2D2A, KRT15, C9orf153, C1QL2, MIR9-1HG, CCDC102B, ULBP3, TNFRSF14, TCP11, BMPER, TRIML2, CKMT1B, KLHDC8A, LAMA4,
ZFP2, SLC6A10P, SLC15A3, MATK, ABCC9, CYP3A5, TMEM216, CMBL, CFH, NKX2-8, LRRC15, AMY2B, KIRREL3, MGAT3, NLRP1, GPR83, ZBED6, EID3, LGALS9C, CLEC2B, TTYH1, PRR16, THBS1, BRSK2, DGKI,
USH1C, FGF21, BARX2, GALNT6, C3, LHX2, NRIP1, NOMO2, COL5A3, XIRP1, ZNF564, BCL9L, CHST6, COL6A3, AKAP12, CST5, EDARADD, TMEM71, TMEM140, KCTD16, NXPH2, GADD45G, ARG2, CFAP95, TMEM92,
ST8SIA5, CELF3, IFI44, COL6A2, FRMPD4, ENTPD8, TBC1D14, TRPM6, NDUFB8, FAAH, HTR2A, NFATC2, SOHLH2, HESX1, KCTD19, HOXA7, NLGN3, GALNT3, WDR4, SPOCK2, ZNF629, NHLH1, CLVS2, NEU3, CADM2,
CXCL14, PDE1C, SLC25A27, ITIH3, ADCYAP1R1, FOLR1, KRT5, NMNAT2, EPS8L1, CANT1, SHISA3, SLC24A5, BIRC7, CAMK2B, FXYD7, SPATA8, RHPN1, ENC1, BIRC3, TMEM156, KCNG1, SCN4A, FBP1, SORCS3, GRID2IP,
HYOU1, LBH, MYRIP, GPC3, HMCN1, ACAN, SLC13A4, ISG20, RINT1, CAPN6, SYN1, KCNQ3, FGF22, GPA33, GP1BA, TCF21, NUP153, VGLL2, DNAJC14, CRB2, CDK4, CRYBA4, ARHGAP9, EPHA4, SRXN1,
RAI2, MCM3AP-AS1, LAG3, ANKRD36BP1, CRADD, EPHB4, PDIA6, SOAT2, NRG1, RARB, TRPM8, LRRC32, TAF6, SLC12A5, ARHGEF10L, TPPP, PCDHB12, ANPEP, SEL1L, ZNF264, TGIF2LX, SH3BGR, MCM3AP, FOXO3B, FZD5,
KYNU, DYNLT4, TMPRSS7, SERPINE2, RAB43, CST6, ANKRD45, LRRC66, HLF, MLC1, ISM2, PTK2B, LRRC3, CCDC146, OVGP1, TNC, XKR8, GPR146, SNAP23, CPT1C, PLEKHM3, SPP1, KLHL11, RGS9, FAM13C,
HMGCS1, IGF2, KLHL30, ARSJ, OR51B5, ADAM9, SYNE1, ALDH3A1, IGSF5, USP37, COL3A1, IGFL4, VKORC1, PTGS1, ANKRD2, PTPRC, MYLK4, CRYBB2, UQCR11, FTO, HINT2, AQP1, PTX3, SHISA9, L1CAM,
SSC5D, TMEM171, ST14, IGSF10, ZNF607, ATF6, TMEM86A, SLC44A5, ZNF699, TMEM220, STK32A, LIMA1, PSENEN, SLC7A9, RAVER1, ITGA6, C3AR1, LRRC17, MLLT1, ZDHHC20, CACNG6, SYNGR4, GNG10, GSX2, PLEK2
